# EPHA10

Organism: Homo sapiens
Source: Harmonizome dataset LINCS L1000 CMAP CRISPR Knockout Consensus Signatures
Set type: gene perturbation
Association: gene-gene associations by differential expression of gene A following perturbation of gene B
Measurement: gene expression by L1000 assay

EPH receptor A10. Ephrin receptors, the largest subfamily of receptor tyrosine kinases (RTKs), and their ephrin ligands are important mediators of cell-cell communication regulating cell attachment, shape, and mobility in neuronal and epithelial cells (Aasheim et al., 2005 [PubMed 15777695]). See MIM 179610 for additional background on Eph receptors and ephrins.[supplied by OMIM, Mar 2008] (NCBI Entrez Gene Database, 284656)

Increased expression (250):
CA2, DNAJA3, ARNT2, CD40, JCHAIN, CCP110, TFF1, RPS6KA5, ELANE, CDC20, SFRP1, CLC, SLC6A8, KIF20A, TFF3, OLFM4, GRIA2, MYBL1, FGFR2, PTCH1, CXCL9, ARG1, NTRK2, MS4A3, MNDA,
ADAMDEC1, CEACAM8, LMNB1, GREM1, FGFR3, H1-10, CANX, DEFA4, FKBP4, TMEM45A, HBD, TYMS, NHERF1, PCNA, RAD23B, SLC26A3, TFAP2C, CHN1, SLC26A2, PBX1, CHPT1, SRSF1, RFC5, XK, CENPE,
SLC37A4, SLC3A1, APMAP, HK2, CD200, ALDH18A1, RNASE2, ORC1, UGT2B17, PRC1, KIF11, GLTP, UBE2C, HNRNPM, MAP7, SAP30, CCR7, HCRT, GRB14, ANP32A, GANAB, CA12, ZW10, BANK1, GJA1,
CEP55, ITGA6, EIF4G1, EGLN3, SLC39A6, ELAPOR1, HELLS, IMPA2, FUT9, GOLM1, MTCL1, H1-0, ESR1, PLP2, SET, GINS1, FCN1, SIAH2, ANO1, GDE1, BPI, TRMT5, GNAQ, CCNA2, AURKA,
TFDP1, PRKAR2B, APOBEC3B, RNF130, KIF18B, PMP22, DMXL2, UAP1, ADAT1, DLD, E2F8, TOB1, SLC4A4, BTBD3, NR5A2, DCK, CLCA4, AGR2, GLUD2, PRPF4, ZMYND11, NRGN, PPP3CA, MMP12, SI,
CKS1B, NR3C2, HMGN5, SPINT2, PAFAH1B1, ENPP4, BIRC3, FOXM1, PRKACB, DHTKD1, USP7, ASPM, PER3, PRG2, DDHD2, SCARB2, ALDOA, DDX46, PLS1, KCNN4, HMGCS2, MSH2, ZG16, MPO, DEPDC1,
PLCB4, HHEX, SH3BGRL, ANPEP, CRIP1, H2AX, TMPO, CPOX, TMEM106C, NUCKS1, CCNB2, CRIP2, NEK2, SDC2, CD177, FBXO5, PPIP5K2, HMGN2, GPM6A, SMC2, CLCA2, MMP8, TMT1A, LGALS2, PJA2,
ESPL1, SYNE2, DCXR, GRAMD2B, HYOU1, SREBF1, PCK1, CCNE2, PIP, H2AZ2, MS4A12, ITGB3, SLC39A14, HDGF, GLUD1, GUCA2A, SRP72, FOXN3, ACSM3, ELP1, ZBTB18, LMNB2, CLCA1, ITGAE, GTSE1,
FBL, PUF60, MCM2, NCAPG2, KIF14, COL15A1, P4HB, RANBP1, DHRS11, KIF4A, SSX2IP, C1orf115, OIP5, GALNT7, PAICS, DAZAP2, STAG1, TIMELESS, FEM1B, SNX5, NOVA1, IARS2, MATR3, FTO, SLC16A1,
SCGB1D2, GLYR1, AKR7A2, PCGF2, HACD3, YME1L1, AHSP, MAN1A2, CENPF, CORO1C, LYZ, RACGAP1, IMPDH2, BASP1, CDC42BPB, GZMB, ATAD2, LARS1, ANKS1A, RXYLT1, CHKB, ASPH, TPD52, TNC, CTCF

Decreased expression (250):
AKR1C2, IFI27, HSPA1A, ASS1, CEMIP, DKK1, CXCL8, CYP1B1, TM4SF1, FOLR1, TUBB2B, POLR2D, SERPINA3, GPRC5A, AKR1C1, S100A11, GPR137B, THBS2, CCL20, TXNDC9, ALDH1A3, GNAS, CFI, SRPX2, CXCL14,
TRIM22, RAMP1, SEL1L3, THBS4, AGT, IFIT1, AKAP12, DOK5, ISG20, CHAC1, C3, LY96, TRIB2, TUBB2A, CYP4B1, CDKN1A, ADH1B, PTN, UBE2L6, RRAGD, MVP, BIN1, APOD, ISG15, MX1,
ACTA2, OAS1, P4HA2, ECM1, TNFAIP3, LCN2, INHBA, DCN, IFITM3, RFTN1, MXRA7, IFI44L, AQP3, FN1, MEOX2, HERC5, SLC35G2, BIK, CFB, FGG, GPX7, GDPD5, HOPX, C1S, IFITM2,
PLS3, SRPX, TNNC1, EGR2, SERPINF1, TMEM176A, SFRP4, PNMA2, LAMP3, FMO2, IER5, AK1, LBH, HMGCS1, GPNMB, TIPARP, TFPI, TMEM176B, AHNAK2, KCNJ16, HOMER1, ZIC1, UCHL1, YPEL5, CAVIN3,
LPIN1, HTR2B, HSPB1, LGMN, EIF4E2, IL1R1, SAT1, TSPAN8, PHLDA3, PGC, RHOBTB1, PLXNA1, SLC34A2, POSTN, SIX1, ARID4A, OLFML3, TTC9, KLF2, CRABP1, MNAT1, XAF1, CXCL2, MDK, C1orf54,
ICAM2, BAG2, RTN2, IFI44, HMOX1, NKX2-1, PLAAT3, ATF3, BPIFA1, PDZD2, YBX3, CRYAB, DYNLL1, SHFL, CALB1, RGS4, CES1, BAMBI, TBX2, LIF, COL16A1, CEL, MX2, PARP12, PTGIS,
NEDD9, CCN2, SERPINB6, NEU1, MBL2, RRAS, S100A10, SAMD4A, TIMP2, QPCT, SPATA20, EMP1, IFIT3, SPR, LAMA2, CNTN1, LYPD1, DPEP1, IGFBP2, AEBP1, TCTA, FILIP1L, ARHGDIB, PIK3C3, NIBAN1,
TNFRSF10B, SERPINA5, GATA6, SPRY1, MXRA5, ACOT9, CDH2, ME1, CAPRIN2, GADD45A, FYN, TAGLN, ADGRL2, ABHD4, ABHD2, FGB, ATP6V0E1, HCLS1, EDN1, SLC18A1, RPS27L, BBOX1, ALB, HERC6, IFI6,
BTF3P11, DNAJB1, CYB5R1, TP53I3, GPX2, SPINK1, PDZK1IP1, OASL, LPCAT1, NRIP3, DLK1, NEBL, DNAJB2, LGALS9, IGFBP6, ELK3, OSBPL9, DES, ASCL1, SPRY4, CALCA, SP110, IFIT2, DEPP1, CLDN10,
PHLDA2, PIPOX, SPATS2L, SLC38A6, RAB11FIP5, ATP5F1E, OXA1L, LCK, MGP, CHRNA1, PUDP, LTBP2, OXTR, NAMPT, LMO2, SFTPC, RTP4, PIEZO2, MSMB, ABCA8, SORBS1, PCOLCE2, CST1, IRAG2, HSPB8

Link: https://ncbi.nlm.nih.gov/gene/284656
